Set: CPC017 A549 24H-emetine-10.0
Species: Homo sapiens
Database: Enrichr library LINCS L1000 Chem Pert
Set type: genes differentially expressed after treatment with a drug or compound
Resource: https://clue.io/

Up-regulated or higher (157):
ATP2B2, CD4, CSNK2A1, ANKRA2, CD59, FTSJ1, RNF167, DYNLT1, MYOZ2, EPB41L2, DSTN, ARL2BP, CREB3L1, CKB, CPS1-IT1, C1orf116, HNF4G, CPS1, XBP1, EI24, MVB12B, EIF4EBP2, CCDC170, POLR1C, ANP32A,
ABCA6, ODR4, COBL, ALDH7A1, KLHDC8A, FAM149B1, TLCD3A, UBQLN2, BID, NTRK3, ANKRD10, ANKRD17, JPT2, DSN1, SEC13, HDAC6, FAIM, INKA2, LMO4, HCFC2, ATPAF2, AMDHD2, SZRD1, APOL2, CCDC59,
NPRL3, GALNS, RAB3GAP2, CENPS, CERS4, ECH1, REG1CP, DCTN5, C11orf71, ASIC2, KCTD5, FUT6, VAPB, IVNS1ABP, DIPK1A, IFNA2, ALDOC, NABP1, CMC2, NR1H2, DDX28, ARG2, ARPC4, HLA-C, CENPF,
ABCA5, GYPA, P2RY13, ATG12, BTD, HFE, GMEB2, GZMA, DDX11, PAN2, BAP1, H2BC4, DDX10, FGF13, ARID5B, DDIT4, CA14, FRY, ATP11A, BAHCC1, AKR1A1, ABCF2, GART, ERBB3, CCDC6,
MPC2, P4HA2, GABRB2, HCG4B, CYP2A7, OGFOD1, PGM5, C6orf62, MFF, CSTF2T, CD99, AP2S1, EDEM3, HIC2, CCL25, CAPN10, P4HTM, DYRK2, CASP6, CLIP3, ITGB5, TRAM2, CDKN1C, EGF, CETN2,
PCM1, PKP3, CEP104, SLC35A1, PRCP, BAG4, FGF6, BEST2, ANGPTL2, EN2, G3BP1, KIF2C, CHRNB1, RAD50, SYK, AQP1, TAF1A, CHAF1A, TCAF1, KAT8, ANXA4, ARHGAP28, FGF5, ERAP1, ATP10D,
NRSN2, AKIRIN2-AS1, CCND2, EZH2, CHD8, HTATSF1, CEP85

Down-regulated or lower (134):
XPNPEP3, PVR, CCT3, GART, DPH5, AGGF1, COPB2, FYN, PAK6, GDI2, PMM2, RFX5, CPD, FAM135A, AP3S2, NRAS, ACAA1, BACE2, MELK, PTK2, MRPL12, TMEM258, EML3, AHNAK, CANT1,
VCAN, DHRS2, CCN1, TRIM2, DGKA, DICER1, DNAJB1, BZW1, CPOX, NOSIP, CAPZA1, DSP, ARFGEF1, AGER, FOXO4, RRN3, FPGT, CORT, EVA1B, APRT, CUL3, FBXO11, GABBR2, PMAIP1, CRISP3,
H2BC8, GM2A, GABRP, HNRNPDL, CLASP2, CASP2, CYP2W1, GFPT1, LRRC41, RBM15B, ZNF783, DOCK6, CDC16, ERAL1, MACF1, FKBP1A, CACNG2, CTNNA1, AKAP13, CLEC5A, ASB8, CALR, CALY, FN1, ADAMTS6,
CRYBB1, CHD3, ATF7IP, IL27RA, ATP5F1C, FBP2, ARAP2, HOXD10, ZNHIT6, INAVA, DNAH3, GNG11, ATP6V1D, DKFZP434A062, FRS2, SUGCT, RRP8, DPF2, CRY2, SGF29, DBR1, ITSN2, HLTF, HFE, BLMH,
BRD3OS, ADH5, ADAMTS2, CENPC, HLA-DPA1, ELP4, USP14, REEP4, CBLB, CDC42EP1, DKC1, SRC, TSPAN4, NAV2, JMJD7, RPL39L, HSPH1, RETREG2, EPS8L2, FLJ11292, CRK, QTMAN, ELP5, IGHM, ELK4,
SHLD2, CD247, ID2, ACAA2, ZNHIT2, DHDDS, KPLCE, CRTC3, DRAP1
